Gene set: CPC006 U937 6H-pp-30-11.1
Species: Homo sapiens
Database: Enrichr library LINCS L1000 Chem Pert
Set type: genes differentially expressed after treatment with a drug or compound
Resource: https://clue.io/

Up-regulated or higher (95):
ABCA6 ABCF2 ACO2 ADRA1A AHNAK AIMP1 ALG12 AMDHD2 AP1S1 ARHGAP32 ARHGAP33 ATF1 ATF2 AURKA AURKB BACE2 BAZ2A BBIP1 BHMT2 BIN3-IT1 BIRC2 C6orf120 CACNB2 CAPG CARD10
CASKIN2 CCDC144A CD3E CHN2 CLEC7A DCAF6 DECR2 DEFB1 DENR DKK3 DMAC2 DST DUSP1 DUSP6 EIF5A ENDOU ETAA1 FGFR3 FRS2 GINS3 GRIN1 GRK6 GTF2H3 GTPBP8 HBB
HGF HK1 HOXC10 IDH3A IL13RA1 IL16 IMPG2 ITSN1 JAG2 KAZN KCNMA1 KLHL20 KRT84 KSR1 LCN2 LEPR LHX1 LINC00472 LOX MEST MFNG MLEC MPZL1 NR0B1 NR0B2
NSUN6 P2RY14 P2RY2 PHKA1 PIH1D1 PLEKHH3 PPID PPIG PPP2R5D PSMD13 PTBP2 RBCK1 RELB SKIC8 SYTL2 TATDN2 TJAP1 TP53 VAMP2 XBP1

Down-regulated or lower (76):
ABHD2 AGFG2 AIP AKR1C1 ARFRP1 ASAP3 ASIC2 ATP6V1C1 BMP7 CAMK2A CAPNS1 CAPRIN1 CDK13 CELA2B CENPC CEP57 COG2 COL8A2 CREB1 CREBBP CSRNP2 CUL3 DDX10 DNMT1 DPP6
EDA2R EFCAB11 EIF1AX EML3 EPAS1 ERG F8 FBN1 FBXO9 FGFR2 FKBP4 FOS FOXO1 GATA3 GMCL1 HFE HUS1 IKBKE INPP1 JPT2 KRIT1 LPGAT1 NOTCH1 NPEPL1 NQO2
PKLR PLXNA1 POLE2 REEP4 RFPL2 RGS10 RPA1 RPL18 RREB1 SFRP1 SIKE1 SLC22A1 SOX11 SPEN SSTR3 TCF3 TPI1 ZNF586 ZNF783 ZNF787 ZNF79 ZNHIT2 ZNHIT3 ZNHIT6 ZSCAN12
ZYX
